Organism: Homo sapiens
Source: Enrichr library RNAseq Automatic GEO Signatures Human
Set type: genes differentially expressed between conditions of a GEO RNA-seq study

Up-regulated or higher (250):
AIRIM, EIF3J, CSRNP1, MEIOSIN, UBE2Q1, RRP1B, NXF1, FOSL1, ZNFX1, WDR45B, ELL2, ALKBH8, EEF1E1, RDH10, PIP5K1A, CDCP1, SMIM15, DDX10, TNC, RP9, SELENOS, ZC3H12A, LIAS, USP16, ABRAXAS2,
ZNF343, CNST, MCPH1, PSMC4, MICAL2, SNAI1, AIMP1, NEU1, ZNF134, SVIL, TEX10, TPM4, OCIAD1, SERPINE1, CMSS1, NOL10, GRK5, DPH3, KPNA4, ETV3, NDUFAF4, NOB1, OR2W6P, ZBED11, EFNB2,
NOP16, FAM216A, PRPF39, YKT6, WDR43, AHCTF1, SNRPB2, RXYLT1, NDEL1, COX19, UBE2F, JUN, NKRF, UFM1, SLC35B1, ELL, SLC9A9, ZNF263, KARS1, HAPSTR1, RTF2, IMP4, CLINT1, ODR4, KLHL15,
PRDM4, GOLM1, TFB2M, VPS37B, YIPF5, SELENOK, SMG5, PCF11, GNL2, FAM204A, AOC3, SERP1, ANKRD26, DAP, PNO1, TOR1A, ACP1, RBM34, DDIAS, ZPR1, FSAF1, CAPN2, MT-ND6, SFSWAP, SLC7A5P2,
FYTTD1, DBF4, EIF1, AASDHPPT, GUK1, MARK3, CDC37L1, TSLIG3A, FOS, GOSR1, BMERB1, RABEPK, PRMT1, UTP23, TSC22D2, SUPT5H, TTC4, INTS10, PPARG, ALG2, CCDC59, KRT6A, DNAJC2, TMX2, ISCA1,
DNTTIP2, BRIX1, PAK1IP1, UTP15, FBXO28, PPP4R3B, PPP4R3A, AL589743.1, PINX1, ESF1, MBD1, ZRANB2, EGR1, SRP19, PPP4R2, PRMT5, AATF, TXNL4B, RPF2, H3-3B, ANTXR2, RP11-23J9.7, SEC13, DDX31, POLR1C,
DHX34, RAB29, AL354822.1, KATNA1, MORF4L2, NCBP2, DDX41, REPS1, DYNC1LI1, KCMF1, MT-ND5, COQ10B, DUSP8, RFTN1, ITGB1BP1, UTP14A, LRIF1, MRPL9, RPS27A, LAMC2, ZSCAN32, CEP20, FRS2, ANAPC10, LTAP1,
ZFAND2A, COA6, ASCC2, GJB3, RCHY1, TAF5L, PPP1CC, EBNA1BP2, CD55, DCUN1D2, TMEM184C, USPL1, RTL1, FOSB, SPATA2, QTMAN, GTF3A, RCL1, ZNF622, UTP4, TRIAP1, ARPC5L, TYW1, SEC31A, LYAR,
PMS2, SPDYE3, THAP4, TMEM18, PTRH2, TNFAIP3, C1orf52, NT5E, MON1A, ERRFI1, NRBF2, ZNF777, RRP15, ATG16L1, CXXC1, HMOX2, CHERP, MT-CYB, INTS15, MYPN, TAF4B, RAB3IL1, CACYBP, ZNF317, PGAM5,
PMAIP1, ATG4A, RASSF1, MRPS18C, XPO6, GPBP1, KCTD2, FUNDC1, SLC7A5P1, NOP58, RPL23AP82, GSPT1, MRTO4, NGDN, FGFR1OP2, DDIT3, AAR2, USP36, SBDS, KLHL18, PCGF1, NIFK, LSG1, TXNDC11, YTHDF1

Down-regulated or lower (250):
ABCC2, ABHD10, ABHD15, ACO1, ADAM19, ADGRB2, ADGRE5, ADGRG6, AGAP3, AKR7A2, AKT2, AMER1, AMOTL2, ANO9, AP3B1, APLP2, APOBEC3C, ARF3, ARL6IP1, ARSA, ATP1A3, B4GALT1, BDNF, BEX3, BMP4,
BRPF3, C19orf81, C1RL, CABLES2, CALM2, CBX5, CCDC120, CCDC71, CCNL2, CDK1, CDK6, CDKN1C, CKS1B, CMTM7, CRIP2, CRTAP, CSPG4, CSPG5, CTC1, CTDSPL, CTIF, CYP24A1, DCAF7, DDAH1, DDX17,
DNAJC22, DPY19L1, DPYSL2, DPYSL5, EDA, EHD2, EIF4EBP2, EPPK1, ERVMER34-1, FADS1, FAM110A, FAM199X, FBXO9, FDFT1, FHL1, FHOD1, FKBP1A, FLOT2, FZD2, FZD7, FZR1, GLI4, GMPR, GOLGA2P5, GPR153,
GSE1, GTPBP2, H3-3A, HAGHL, HDAC10, HEXD, HIF1AN, HIP1, HMGA2, HOOK1, HOOK3, HOXC4, HPS6, IDH1, IER5, IGF2BP2, IGSF9, IL17RA, INCENP, INSR, JPT1, KATNAL1, KAZN, KIAA0232, KIF1B,
KIFC2, KLF12, KLF2, KLHL23, KPNA2, LAMB2, LASP1, LENG9, LINC03040, LIX1L, LNPEP, LONRF1, LPCAT4, LRFN1, LYPD6, LYPLA2, LZTS2, MAP1B, MAP3K6, MAST3, MATCAP1, MAVS, MC1R, MIB1, MIEF2,
MINPP1, MMP15, MORC4, MOV10, MTA3, MTHFD2, MYADM, N4BP1, NAGS, NCAPH, NCSTN, NEURL1B, NOTCH3, NOTUM, NOXA1, NUDT8, OLFM2, ONECUT3, ORAI1, PANK1, PANK3, PAX2, PBXIP1, PCYOX1, PDE4A,
PDGFB, PELI3, PEX11B, PIK3R2, PLA2G3, PLCG1, PLEKHG6, PLOD2, PRKAR1A, PRKCD, PRSS8, PSAT1, PTMA, PTPN6, PTPRU, QARS, RAB11B, RAB3B, RAB3D, RAB5B, RBFOX2, RBMS1, REEP1, RFLNB, RGL3,
RHOB, RHOBTB3, RHPN1, RIMS3, RNF144A, RNF207, RNFT2, RTN4R, S1PR2, SBK1, SCAMP2, SDC1, SDC3, SDHA, SEC14L1, SECTM1, SEMA4C, SGPL1, SHISA8, SIPA1, SLC15A4, SLC17A5, SLC25A1, SLC25A29, SLC27A3,
SLC29A1, SLC29A2, SLC30A3, SLC66A1, SLC9A7, SLFN5, SMAD7, SNTB2, SREBF1, SRM, STARD4, STAT1, STRIP1, SUOX, SYNGAP1, TARS2, TBC1D10B, TCAF1, TEAD3, TIRAP, TLCD1, TLCD4, TMEM170B, TNFAIP2, TNFRSF1A,
TNFSF4, TOP2A, TP53I11, TP53I13, TP73, TPGS2, TRIM5, TRIOBP, TRIP10, TSEN34, TUBA1C, UBE2C, UBE2I, UNK, USB1, YWHAB, ZBED2, ZBED6, ZFPM1, ZMYM3, ZNF217, ZNF337, ZNF579, ZNF641, ZNF704

Set: Dolastatin 15 Treatment Hct116 GSE128748 1
Study: GSE128748
